# LJP006 MDAMB231 24H-torin-1-0.37

Organism: Homo sapiens
Source: Enrichr library LINCS L1000 Chem Pert
Set type: genes differentially expressed after treatment with a drug or compound
Resource: https://clue.io/

Up-regulated or higher (81):
ADAM12 AHNAK AHNAK2 ALCAM ANXA1 ANXA4 APLP2 CBLB CD55 CDC25B COL4A1 CTSA CTSH DCLK1 DDR1 DDX42 DEPTOR DLK1 EIF4B EPAS1 FABP4 FN1 FTH1 GPX1 GRN
HERPUD1 HEXA HGSNAT HLA-E HMBOX1 HOXD1 IKBKE IRS1 IRS2 ITGA3 ITPR3 KDELR3 KLHL24 LAMC2 LAMP2 LDLR LGALS3 LXN MACF1 MAFF MAGED1 MAGED2 MET MYBPC1 MYC
NEAT1 NEFL NEFM NOP53 NPC1 NPIPB3 OLFML2A OSBPL1A PEG3 POSTN RALGDS SAT1 SDCBP SKAP2 SLC25A6 SLC7A11 SPARC SQSTM1 ST13 ST6GAL1 STXBP2 SULT1C2 TCEAL4 TCF7L2 TFPI
TGIF1 THBS2 TPP1 VAT1 VCAN WDR45

Down-regulated or lower (59):
ABAT ASF1B ATF5 C1orf56 CCND2 CDC25A CDC6 CDC7 CENPU COPS3 CTPS1 DDIT4 DTL EZH2 FCER1A FEN1 FOXG1 GAL GEM GINS1 GINS2 GRIA2 ICMT IGFBP2 IGFBP5
IL13RA2 JCHAIN KIF5C LMNB1 LTF MCM10 MCM3 MYBL1 MYBL2 MYCBP NPY1R NUP210 PARP2 PCNA PLA2G2A PLOD2 PNP POLR3K PRKAR2B REEP1 RFC3 RTN1 S100A8 SAP30 SCGB2A2
SSX2IP TIGAR TMEM106C TMPO TUBG1 UBE2S UCHL1 USP1 ZWINT
